Harringtonine_NCI-H460
Homo sapiens, Harmonizome dataset Tahoe Therapeutics Tahoe 100M Perturbation Atlas

Harringtonine perturbation in NCI-H460 cell line (Tahoe Therapeutics)

Set type: drug perturbation
Association: gene-drug perturbation associations by differential expression of gene following drug perturbation
Measurement: gene expression by RNA-seq

Increased expression (100):
- PDE4D (phosphodiesterase 4D)
- PPP1R15A (protein phosphatase 1 regulatory subunit 15A)
- SQSTM1 (sequestosome 1)
- ZC3HAV1 (zinc finger CCCH-type containing, antiviral 1)
- ARID4B (AT-rich interaction domain 4B)
- IFIH1 (interferon induced with helicase C domain 1)
- B3GALNT2 (beta-1,3-N-acetylgalactosaminyltransferase 2)
- DDIT4 (DNA damage inducible transcript 4)
- IFIT2 (interferon induced protein with tetratricopeptide repeats 2)
- ATP1B3 (ATPase Na+/K+ transporting subunit beta 3)
- PRRC2C (proline rich coiled-coil 2C)
- CCDC6 (coiled-coil domain containing 6)
- FTL (ferritin light chain)
- SPAG9 (sperm associated antigen 9)
- RGS2 (regulator of G protein signaling 2)
- ERO1B (endoplasmic reticulum oxidoreductase 1 beta)
- RPL37A (ribosomal protein L37a)
- B2M (beta-2-microglobulin)
- MAP4K4 (mitogen-activated protein kinase kinase kinase kinase 4)
- CXCL8 (C-X-C motif chemokine ligand 8)
- NALF1 (NALCN channel auxiliary factor 1)
- NFKB1 (nuclear factor kappa B subunit 1)
- MT2A (metallothionein 2A)
- CXCL1 (C-X-C motif chemokine ligand 1)
- PGK1 (phosphoglycerate kinase 1)
- NR4A2 (nuclear receptor subfamily 4 group A member 2)
- CHD1 (chromodomain helicase DNA binding protein 1)
- HNRNPU (heterogeneous nuclear ribonucleoprotein U)
- IFIT3 (interferon induced protein with tetratricopeptide repeats 3)
- RIGI (RNA sensor RIG-I)
- OASL (2'-5'-oligoadenylate synthetase like)
- PTMA (prothymosin alpha)
- MDM2 (MDM2 proto-oncogene)
- RPS6 (ribosomal protein S6)
- CD55 (CD55 molecule (Cromer blood group))
- LOC102724023 (glutamine amidotransferase class 1 domain containing 3B)
- CD83 (CD83 molecule)
- RYR2 (ryanodine receptor 2)
- NUCKS1 (nuclear casein kinase and cyclin dependent kinase substrate 1)
- TPT1 (tumor protein, translationally-controlled 1)
- CXCL3 (C-X-C motif chemokine ligand 3)
- TNFAIP3 (TNF alpha induced protein 3)
- CYP1B1 (cytochrome P450 family 1 subfamily B member 1)
- PER1 (period circadian regulator 1)
- FOS (Fos proto-oncogene, AP-1 transcription factor subunit)
- UBAP2L (ubiquitin associated protein 2 like)
- RPS19 (ribosomal protein S19)
- PDE3A (phosphodiesterase 3A)
- HEATR1 (HEAT repeat containing 1)
- ZFP36 (ZFP36 zinc finger CCCH-type)
- HNRNPH1 (heterogeneous nuclear ribonucleoprotein H1)
- DNAJC5 (DnaJ heat shock protein family (Hsp40) member C5)
- KMT2C (lysine methyltransferase 2C)
- MTR (5-methyltetrahydrofolate-homocysteine methyltransferase)
- RPL36 (ribosomal protein L36)
- EIF5B (eukaryotic translation initiation factor 5B)
- NR4A1 (nuclear receptor subfamily 4 group A member 1)
- NID1 (nidogen 1)
- NR1D1 (nuclear receptor subfamily 1 group D member 1)
- KLF10 (KLF transcription factor 10)
- TMSB10 (thymosin beta 10)
- ISG15 (ISG15 ubiquitin like modifier)
- RPL26 (ribosomal protein L26)
- DPP10 (dipeptidyl peptidase like 10)
- PLEKHA5 (pleckstrin homology domain containing A5)
- P3H2 (prolyl 3-hydroxylase 2)
- RPL31 (ribosomal protein L31)
- HIF1A (hypoxia inducible factor 1 subunit alpha)
- RPLP1 (ribosomal protein lateral stalk subunit P1)
- RPL19 (ribosomal protein L19)
- B4GALT5 (beta-1,4-galactosyltransferase 5)
- RPS3 (ribosomal protein S3)
- SLC12A7 (solute carrier family 12 member 7)
- STAT1 (signal transducer and activator of transcription 1)
- ARL5B (ARF like GTPase 5B)
- HIVEP2 (HIVEP zinc finger 2)
- RSRC2 (arginine and serine rich coiled-coil 2)
- NAP1L1 (nucleosome assembly protein 1 like 1)
- SNAPC1 (small nuclear RNA activating complex polypeptide 1)
- HNRNPA2B1 (heterogeneous nuclear ribonucleoprotein A2/B1)
- ZNFX1 (zinc finger NFX1-type containing 1)
- MGAT5 (alpha-1,6-mannosylglycoprotein 6-beta-N-acetylglucosaminyltransferase)
- AFF4 (ALF transcription elongation factor 4)
- KDM6A (lysine demethylase 6A)
- NFKBIA (NFKB inhibitor alpha)
- EGR4 (early growth response 4)
- SOX4 (SRY-box transcription factor 4)
- USP36 (ubiquitin specific peptidase 36)
- NFKB2 (nuclear factor kappa B subunit 2)
- HILPDA (hypoxia inducible lipid droplet associated)
- PRKN (parkin RBR E3 ubiquitin protein ligase)
- RPL23 (ribosomal protein L23)
- DENND4A (DENN domain containing 4A)
- OGA (O-GlcNAcase)
- HSPD1 (heat shock protein family D (Hsp60) member 1)
- SAR1A (secretion associated Ras related GTPase 1A)
- ABCA5 (ATP binding cassette subfamily A member 5)
- GNAS (GNAS complex locus)
- RPL35 (ribosomal protein L35)
- YBX3 (Y-box binding protein 3)

Decreased expression (100):
- UBC (ubiquitin C)
- EFNA5 (ephrin A5)
- HSP90B1 (heat shock protein 90 beta family member 1)
- GDA (guanine deaminase)
- HERC4 (HECT and RLD domain containing E3 ubiquitin protein ligase 4)
- LIMCH1 (LIM and calponin homology domains 1)
- EGR1 (early growth response 1)
- TRIO (trio Rho guanine nucleotide exchange factor)
- GBE1 (1,4-alpha-glucan branching enzyme 1)
- INHBA (inhibin subunit beta A)
- PSD3 (pleckstrin and Sec7 domain containing 3)
- HSPA5 (heat shock protein family A (Hsp70) member 5)
- PLCB4 (phospholipase C beta 4)
- AGAP1 (ArfGAP with GTPase domain, ankyrin repeat and PH domain 1)
- ASPH (aspartate beta-hydroxylase)
- GRAMD1B (GRAM domain containing 1B)
- FLNB (filamin B)
- CD44 (CD44 molecule (IN blood group))
- ADAMTS6 (ADAM metallopeptidase with thrombospondin type 1 motif 6)
- RTN4 (reticulon 4)
- CDH13 (cadherin 13)
- AUTS2 (activator of transcription and developmental regulator AUTS2)
- NPAS2 (neuronal PAS domain protein 2)
- TXNRD1 (thioredoxin reductase 1)
- CTNNA1 (catenin alpha 1)
- CARD16 (caspase recruitment domain family member 16)
- TBC1D8 (TBC1 domain family member 8)
- CDH11 (cadherin 11)
- COL4A6 (collagen type IV alpha 6 chain)
- ABL2 (ABL proto-oncogene 2, non-receptor tyrosine kinase)
- SPOCK1 (SPARC (osteonectin), cwcv and kazal like domains proteoglycan 1)
- ATP2B1 (ATPase plasma membrane Ca2+ transporting 1)
- NBAS (NBAS subunit of NRZ tethering complex)
- MAML3 (mastermind like transcriptional coactivator 3)
- SAMD4A (sterile alpha motif domain containing 4A)
- DOCK4 (dedicator of cytokinesis 4)
- ATXN1 (ataxin 1)
- SOD2 (superoxide dismutase 2)
- GAPDH (glyceraldehyde-3-phosphate dehydrogenase)
- P4HB (prolyl 4-hydroxylase subunit beta)
- COG5 (component of oligomeric golgi complex 5)
- GPRC5A (G protein-coupled receptor class C group 5 member A)
- SMOC1 (SPARC related modular calcium binding 1)
- CREB5 (cAMP responsive element binding protein 5)
- FAT1 (FAT atypical cadherin 1)
- RASAL2 (RAS protein activator like 2)
- DNER (delta/notch like EGF repeat containing)
- LDHA (lactate dehydrogenase A)
- SOCS3 (suppressor of cytokine signaling 3)
- CD109 (CD109 molecule)
- VIM (vimentin)
- RUNX1 (RUNX family transcription factor 1)
- IARS1 (isoleucyl-tRNA synthetase 1)
- MYO10 (myosin X)
- KYNU (kynureninase)
- FNDC3B (fibronectin type III domain containing 3B)
- EEF2 (eukaryotic translation elongation factor 2)
- JMJD1C (jumonji domain containing 1C)
- SERPINB2 (serpin family B member 2)
- RABGEF1 (RAB guanine nucleotide exchange factor 1)
- PABPC1 (poly(A) binding protein cytoplasmic 1)
- IGF2BP3 (insulin like growth factor 2 mRNA binding protein 3)
- COPA (coat protein complex I subunit alpha)
- SLC38A2 (solute carrier family 38 member 2)
- PCBP2 (poly(rC) binding protein 2)
- NDRG1 (N-myc downstream regulated 1)
- KDM4C (lysine demethylase 4C)
- CITED2 (Cbp/p300 interacting transactivator with ED-rich tail 2)
- KDM3A (lysine demethylase 3A)
- GULP1 (GULP PTB domain containing engulfment adaptor 1)
- AKT3 (AKT serine/threonine kinase 3)
- CDC42BPA (CDC42 binding protein kinase alpha)
- ELL2 (elongation factor for RNA polymerase II 2)
- PTPN12 (protein tyrosine phosphatase non-receptor type 12)
- SH3KBP1 (SH3 domain containing kinase binding protein 1)
- BMERB1 (bMERB domain containing 1)
- LAMA5 (laminin subunit alpha 5)
- CALU (calumenin)
- SNX9 (sorting nexin 9)
- SCD (stearoyl-CoA desaturase)
- GFPT1 (glutamine--fructose-6-phosphate transaminase 1)
- SND1 (staphylococcal nuclease and tudor domain containing 1)
- AKAP13 (A-kinase anchoring protein 13)
- IMMP2L (inner mitochondrial membrane peptidase subunit 2)
- EPB41L3 (erythrocyte membrane protein band 4.1 like 3)
- RERE (arginine-glutamic acid dipeptide repeats)
- ITPRID2 (ITPR interacting domain containing 2)
- IER3 (immediate early response 3)
- EIF4G3 (eukaryotic translation initiation factor 4 gamma 3)
- USP34 (ubiquitin specific peptidase 34)
- PDIA4 (protein disulfide isomerase family A member 4)
- PPFIBP1 (PPFIB scaffold protein 1)
- ZCCHC7 (zinc finger CCHC-type containing 7)
- GPC6 (glypican 6)
- ARB2A (ARB2 cotranscriptional regulator A)
- BIRC6 (baculoviral IAP repeat containing 6)
- TUT7 (terminal uridylyl transferase 7)
- VMP1 (vacuole membrane protein 1)
- SRGAP1 (SLIT-ROBO Rho GTPase activating protein 1)
- EXOC4 (exocyst complex component 4)
